# ZNHIT3

Organism: Homo sapiens
Source: CM4AI KOLF21J CRISPRi Gene Perturbation Atlas, Harmonizome

Up-regulated genes (301):
ABCA10, ABTB1, ACIN1, ACVR1, ADAMTS2, ADCK2, ADH4, ADH6, ADRB2, AGER, AGPAT3, AGTR1, ALKAL1, ALS2CL, ANKFN1, ANKUB1, AOAH, APOC1, AQP11, ARHGAP40, ARID5A, ARR3, ASPG, ASXL2, ATP10B,
ATP4A, AURKC, AVPR1B, AXDND1, B3GALT2, BAG2, BMP1, BTNL2, C11orf42, C13orf46, C17orf114, C1orf105, C1orf53, C2orf78, C4orf51, CA4, CAPS2, CASS4, CBLN1, CCDC152, CCDC68, CCL2, CCNJL, CD200R1, CENPK,
CES3, CES5A, CFP, CHADL, CLPSL1, CLPSL2, CLTCL1, CMPK2, CMTM1, CMTM2, CNR1, CNR2, CNTN3, COL15A1, COQ10A, CPB1, CTNNB1, CXCL13, CXCR2, CYP4Z1, CYS1, DCLK3, DDX51, DEFB108B, DEGS2,
DENR, DNAH5, DNAJC1, DRD4, EHBP1L1, ELFN2, EME2, EMILIN1, EMP1, ENC1, ENTPD3, ERAS, ERICH6B, ERMN, EVI2A, EXO1, EXOC6B, FAM151B, FAM161B, FAM53A, FHDC1, FMR1NB, FRMD6, FRY, FUT3,
GANAB, GCNT3, GCOM1, GFRA3, GFY, GLIPR1, GLT6D1, GNLY, GOLGA6L10, GOLGA8N, GP1BA, GPR22, GRAP2, GRHL1, GRIN3A, GTSF1, H2AC4, H2BC12, H4C12, H4C15, HAPLN1, HBA2, HES2, HK3, HSD17B2,
HUS1B, IFIT1B, IGFL2, IGSF23, IL19, IP6K2, IP6K3, ISOC2, IZUMO1, JSRP1, KCNA7, KCNMB3, KLHL29, KLHL34, KLK4, KMO, KRT72, LCP2, LCT, LDHAL6B, LGALS2, LILRB5, LIPG, LOC112694756, LRRC26,
LRRC36, LRRN4, LRRTM1, LTF, LYG1, MAP3K19, MARCOL, MED17, METTL17, MFSD6L, MIER1, MISP, MLLT6, MROH8, MRPL53, MS4A4A, MSS51, MT1M, MYH15, NAT16, NFKBIE, NHLH1, NICN1, NKAIN2, NLRP6,
NOTO, NPEPPS, NRG2, NT5E, OPALIN, OR3A2, OR52N4, OTP, OVCH1, PACRG, PAMR1, PARP9, PCDHA6, PCDHGA8, PCSK1, PHF24, PIEZO1, PIK3C2G, PIP5K1B, PITPNM2, PIWIL2, PKD1L1, PLAC9, PLIN4, PLSCR2,
PLXDC1, PNMA6F, PON1, PPP1R21, PREX1, PREX2, PRG2, PRMT3, PROM2, PRTN3, PSORS1C2, PSTPIP2, PTAFR, PYGM, PYGO1, PYHIN1, RAB3IL1, RAB40B, RARB, RASA4, RBM17, RBM43, REEP1, RFC2, RHBDD2,
RHBG, RNF133, RPA2, RPL23, RSPH10B, RUMY3, S100A2, SAG, SCARF2, SEC61G, SENP6, SERPINA10, SERPINE3, SH3BP5L, SH3YL1, SHC4, SLC12A1, SLC16A2, SLC22A13, SLC24A5, SLC2A2, SLC31A2, SLC4A1, SLC67A1, SLC6A12,
SLFN14, SMIM10L2A, SMIM41, SOCS3, SOST, SOX21, SP9, SPAAR, SPAG6, SPATA32, SPINK9, SRPRB, STK31, SYCP1, SYTL5, TAL2, TBCE, TDRD10, TEX13C, TFAP4, THTPA, TLR4, TMEM126A, TNFRSF18, TNIP2,
TPSAB1, TRAF2, TRIM63, TRIM73, TRPC5OS, TRPC6, TSKS, TUBA8, TUBB1, UBE2V1, USP38, USP9X, VPS37D, VWF, WASHC1, WFDC5, WNT3A, XCL1, ZC3H11C, ZC3H12D, ZCWPW1, ZMAT5, ZMYM2, ZMYND12, ZNF516,
ZNG1B
